Set: LJP006 HEPG2 24H-selumetinib-0.12
Species: Homo sapiens
Database: Enrichr library LINCS L1000 Chem Pert
Set type: genes differentially expressed after treatment with a drug or compound
Resource: https://clue.io/

Up-regulated or higher (88):
- FCGBP (Fc gamma binding protein)
- SLC4A4 (solute carrier family 4 member 4)
- MSMO1 (methylsterol monooxygenase 1)
- CAST (calpastatin)
- GPRC5B (G protein-coupled receptor class C group 5 member B)
- CFB (complement factor B)
- PLPP3 (phospholipid phosphatase 3)
- MAF (MAF bZIP transcription factor)
- LY6D (lymphocyte antigen 6 family member D)
- PDGFD (platelet derived growth factor D)
- FGL1 (fibrinogen like 1)
- HOXA5 (homeobox A5)
- TNFSF10 (TNF superfamily member 10)
- HMOX1 (heme oxygenase 1)
- ACLY (ATP citrate lyase)
- CEBPA (CCAAT enhancer binding protein alpha)
- HSDL2 (hydroxysteroid dehydrogenase like 2)
- IL17RB (interleukin 17 receptor B)
- PDLIM1 (PDZ and LIM domain 1)
- GLO1 (glyoxalase I)
- ECHDC2 (enoyl-CoA hydratase domain containing 2)
- GLUL (glutamate-ammonia ligase)
- ABAT (4-aminobutyrate aminotransferase)
- CASP1 (caspase 1)
- TSKU (tsukushi, small leucine rich proteoglycan)
- MYO10 (myosin X)
- HMGCS1 (3-hydroxy-3-methylglutaryl-CoA synthase 1)
- DMBT1 (deleted in malignant brain tumors 1)
- PDZK1 (PDZ domain containing 1)
- PYCARD (PYD and CARD domain containing)
- PAH (phenylalanine hydroxylase)
- ZNF91 (zinc finger protein 91)
- ZSCAN18 (zinc finger and SCAN domain containing 18)
- FADS1 (fatty acid desaturase 1)
- GATM (glycine amidinotransferase)
- TPST2 (tyrosylprotein sulfotransferase 2)
- HP (haptoglobin)
- PRKAR2B (protein kinase cAMP-dependent type II regulatory subunit beta)
- GM2A (ganglioside GM2 activator)
- TF (transferrin)
- CYP1B1 (cytochrome P450 family 1 subfamily B member 1)
- FGFR3 (fibroblast growth factor receptor 3)
- NYNRIN (NYN domain and retroviral integrase containing)
- HMGCS2 (3-hydroxy-3-methylglutaryl-CoA synthase 2)
- FGA (fibrinogen alpha chain)
- APOE (apolipoprotein E)
- FADS2 (fatty acid desaturase 2)
- BDH2 (3-hydroxybutyrate dehydrogenase 2)
- GSTA4 (glutathione S-transferase alpha 4)
- VAT1 (vesicle amine transport 1)
- APOC1 (apolipoprotein C1)
- CHL1 (cell adhesion molecule L1 like)
- MINDY1 (MINDY lysine 48 deubiquitinase 1)
- DEFB1 (defensin beta 1)
- FGB (fibrinogen beta chain)
- SCD (stearoyl-CoA desaturase)
- AAMDC (adipogenesis associated Mth938 domain containing)
- EPHX1 (epoxide hydrolase 1)
- BEX1 (brain expressed X-linked 1)
- S100A8 (S100 calcium binding protein A8)
- ERBB2 (erb-b2 receptor tyrosine kinase 2)
- TNNT1 (troponin T1, slow skeletal type)
- NFIL3 (nuclear factor, interleukin 3 regulated)
- HDAC6 (histone deacetylase 6)
- PCK1 (phosphoenolpyruvate carboxykinase 1)
- CPS1 (carbamoyl-phosphate synthase 1)
- XIST (X inactive specific transcript)
- PECR (peroxisomal trans-2-enoyl-CoA reductase)
- ITGAM (integrin subunit alpha M)
- ADH6 (alcohol dehydrogenase 6 (class V))
- ID2 (inhibitor of DNA binding 2)
- LMO2 (LIM domain only 2)
- ALDH6A1 (aldehyde dehydrogenase 6 family member A1)
- AKR1C2 (aldo-keto reductase family 1 member C2)
- C5 (complement C5)
- AKR1C1 (aldo-keto reductase family 1 member C1)
- FGG (fibrinogen gamma chain)
- ST6GAL1 (ST6 beta-galactoside alpha-2,6-sialyltransferase 1)
- PSD3 (pleckstrin and Sec7 domain containing 3)
- DAG1 (dystroglycan 1)
- DHCR7 (7-dehydrocholesterol reductase)
- SRSF5 (serine and arginine rich splicing factor 5)
- ADD3 (adducin 3)
- IRS2 (insulin receptor substrate 2)
- C6orf62 (chromosome 6 open reading frame 62)
- ALOX5AP (arachidonate 5-lipoxygenase activating protein)
- NEAT1 (nuclear paraspeckle assembly transcript 1)
- FOXO4 (forkhead box O4)

Down-regulated or lower (86):
CCN1, ACTN1, ADM, CEMIP, RRS1, FILIP1L, SPARC, SPTBN1, SOX4, KRT19, DUSP5, ELK3, ICAM1, PLCB1, TM4SF1, TSPAN4, GEM, TNFRSF21, AREG, CXCL9, CEMIP2, FAM216A, ITGB5, RPIA, KRT18,
F2RL1, CD55, LAMP5, EPCAM, TFPI, NETO2, FAM3C, BMP4, TGFBR2, MAFF, RRM2, JAG1, CMAHP, ADAM9, FKBP14, INPP1, CYCS, ARHGAP29, RBPMS, WT1, ERG, MYC, FOSL1, EXOSC4, SMURF2,
KRT8, MSLN, ITGA6, GYG1, FAT1, LMCD1, PHLDA1, TNFRSF12A, IGHM, SDC2, CXCL13, NOP16, USP6NL, KRT23, NT5E, DUSP6, MMP9, CD200, SERPINE1, STEAP1, GLRX, LUM, FHL2, STC1, MAP2K3,
AKAP12, IER3, EPHA2, PHLDA2, FRY, CCN2, NFE2L3, COL1A1, ADGRG6, PMP22, COL10A1
